Organism: Homo sapiens
Source: CM4AI KOLF21J CRISPRi Gene Perturbation Atlas, Harmonizome

Up-regulated genes (229):
CYP2A13, ABHD15, CCHCR1, DLK2, CNGB1, RAD21L1, MRPS6, KCNJ3, CIITA, COG2, HSPB6, ITGA3, ZIC3, KCNA5, SNX20, TBC1D10C, ABCG4, GPR12, FAM186B, TRIM73, MESP1, ANGPTL8, GAB4, RTN4, ICAM4,
CLEC2A, INO80E, ZNF575, HES2, SLC10A4, ALX4, SMPD1, RGPD6, EFCAB3, OSGIN1, MYL5, CDH22, EPOP, OAS2, SLC45A2, MTARC1, MYO7A, PTGDS, C19orf85, CCDC183, ZGLP1, IL32, UBE2J2, LRRC73, PRLR,
CLEC4G, TRPV2, TPPP2, MREG, RHCE, PCDHA4, ANKRD34A, HBA2, FBF1, RAMP1, SLC22A24, PSMB6, KCNE2, DNAJC24, TBX3, CFAP74, PLCD4, SCIN, DEUP1, ARHGAP30, GPR4, OR13G1, PCDHGB2, LOC124906010, LOC107986837,
GNA15, HTR1B, OXER1, ABLIM3, OR10AG1, GIMAP4, SLC26A9, DNAH12, OR2AT4, KMO, CNTFR, OPRL1, SPINK13, PRTN3, LRRTM2, NYNRIN, THSD8, KCTD19, ARSH, C10orf105, RASL10A, TP63, PSD4, CLDN9, TEX19,
CDH26, NHLH2, KCTD11, SCAND1, COX4I2, TM4SF1, IFITM2, CCDC110, SMPD3, NOTCH2NLR, POU2AF1, CIMIP2C, SLC6A3, ACSBG1, REEP1, CHST6, PGAM4, TRPM7, PCSK2, GNG13, SEC11A, ART1, TACSTD2, THSD1, MYH3,
SMIM45, C15orf61, TGFB3, APLN, BDKRB2, PTGER2, CASQ1, GBA1, DNAAF8, NEURL1, TPH1, CD248, NTN5, DOLK, LAMP5, ARF5, ACCS, SYT5, ALDH8A1, POPDC2, GMFG, HUS1B, KIAA2012, HHATL, PNMA6E,
BRDT, RIPPLY2, PROZ, TDRD9, UBE2E1, PLA2G4E, TNFRSF13B, DGCR6, PRKAG3, FAM186A, PCDHGB1, ERICH5, SMC5, SPINK4, GPRASP1, SEMA4B, GJA10, RHOXF2B, ST6GALNAC2, GRHL3, RIMS2, CEACAM16, A4GALT, CNR1, SLC31A1,
HHEX, ELFN2, TMPPE, UGT1A8, RASSF9, GGACT, TRPV4, C9orf43, LRRC3, HNRNPA1L3, PCDHA1, SLC13A5, INSL6, PCDHGA9, CCL26, MEI1, ZCCHC18, FBN1, TNFRSF13C, C2CD4B, SNAP47, SCARF2, RNASE6, REELD1, EPN3,
APOC4, TMIE, ELF5, RMI2, OVOL1, PLEKHG3, PPP2R5A, HSF4, IFNE, GJA5, CARD6, ZBTB42, SLC38A2, ITIH6, LRRC15, MKRN3, CEACAM20, PRR15L, RSPH14, NUDT18, LAMB4, OXT, PCDH12, MS4A4E, CAMK2A,
GRIN2C, SDHAF2, ABCA9, PCARE

Silenced gene: NPIPB13
